Organism: Homo sapiens
Source: Enrichr library LINCS L1000 Chem Pert
Set type: genes differentially expressed after treatment with a drug or compound
Resource: https://clue.io/

Up-regulated or higher (128):
LOXL1 CCDC144A ELAC2 AURKB XK IL16 PHGDH RAD50 MELK NARS1 PNLIPRP2 EPS8 KCND3 TGFB2 AK2 AKR1C3 PRY ARHGEF6 CBLL1 EI24 MAU2 AMT C6orf62 UBE2C RARB
EP300 H2BC4 PLS1 RNF34 CDHR1 CCL17 P4HA2 POU5F1P4 AURKA NR0B1 IGHM HIVEP1 AKAP9 APOE EPOR CNTN1 BSPRY RASGRP2 CCND2 C1orf116 DICER1 FOXRED2 CDH3 ANXA11 ALDOB
PKP3 EIF4B AMZ2 PMM2 ANKRD12 AGPAT2 PLXNA1 CALM3 BAP1 ABR ITGA5 PTK2B CCL25 AKAP8L KIF1C APEH AGO2 APOO ESR1 LAP3 VWA7 MAPRE3 PPP2R2D ZNF512B INVS
UTP25 UBQLN2 NR0B2 DCUN1D4 ERLIN1 DTL ATP2A3 MBNL1 HNF4G EXOSC4 NPBWR2 KCNQ2 POLD4 IRS1 HSP90B1 ADRA1A SZRD1 RITA1 DNTTIP2 PPP1CC PMP22 MTHFD2 ODR4 IFNA2 CDK16
NREP INKA2 ITSN1 ASRGL1 WASHC3 C5 DAP LOX DDX28 FAH CFH NR2F6 HSD17B11 ADCYAP1 SYNGR3 MNAT1 COQ8B CRY2 MAIP1 SMC1A BTN3A3 ZNF586 CCR3 FOXC2 SLC27A3
CLN3 HSPH1 TBC1D1

Down-regulated or lower (90):
ABCC6, ACSBG1, ADAMTS7, ADK, AGK, AKR1A1, AKT1, ANGEL2, ANK2, AP1M2, APMAP, ARHGEF17, ARHGEF40, ASAP2, ASAP3, ASB1, ASF1A, ASIC2, ASMT, ASMTL, ATP2B1, ATP2C1, ATP6V0A2, BCLAF1, BHLHE40,
BLTP1, BNC1, CACNB1, CADM4, CALM1, CANX, CARMIL1, CCDC33, CCDC40, CCL5, CDC14B, CDK10, CDK5RAP3, CDKN1C, CDKN2D, CEP57, CLCA2, CNOT7, COMT, CTNNAL1, CTTN, CYP2A7P1, DAXX, DCAF8, DCP1A,
DIPK2B, DOCK5, DYRK1B, EBP, ECEL1, EGFR, EHMT1, ENPP1, FDFT1, FOXG1, FRMPD4, FXYD6, GRIK3, GRM5, GTF2A1, HCN2, HLA-DMA, HLA-DRA, HROB, KIAA0319L, LINC01565, LPGAT1, LRRC15, MLX, NPRL2,
NRAS, OXCT1, PBX1, PHKG2, PLK1, POP4, PTPN1, RAC2, RBM6, RC3H2, RUVBL1, TLE6, TMEM230, TNFRSF4, ZMYM2

Gene set: CPC019 A375 6H-BRD-A81282034-10.0
